Organism: Homo sapiens
Source: Enrichr library TF Perturbations Followed by Expression
Set type: genes differentially expressed after knockdown, knockout, mutation or overexpression of the named gene
Resource: http://www.ncbi.nlm.nih.gov/geo/

Up-regulated or higher (230):
ACLY, ACTB, ACTG1, ACTN4, ADAMTS1, ADAR, AGAP3, AGO2, AGPAT3, AKAP12, ALDOA, ALKBH5, ANKRD11, ANKS6, ANP32B, AP2B1, AP3D1, APLP2, APP, ARHGDIA, ATP6V1A, AUTS2, BCAP31, BCR, BLMH,
BMI1, BSG, CALD1, CALM1, CALM3, CALR, CANX, CBX6, CCNI, CDC25A, CDK6, CHD4, CKB, COL4A2, CORO1C, CS, CSNK1E, CTSD, CYB5R3, DDAH1, DDIT4, DDX46, DENR, DESI2, DFFA,
DHCR24, DHFR, DPYSL5, DYNC1LI2, EEF1G, EEF2, EIF2S3, EIF3C, EIF3I, EIF4A2, EIF4G1, EIF5A, EIF5B, EIF6, EZR, FAM168B, FAM50A, FARSA, FLNA, FOXM1, FSCN1, FUBP1, FUS, GABARAP, GLO1,
GOLM1, GRWD1, GTF2I, H2AZ2, HLA-C, HNRNPA0, HNRNPA1, HNRNPA2B1, HNRNPA3, HNRNPD, HNRNPM, HSD17B4, HSP90AB1, HSPA1B, HSPA5, HSPD1, HTATSF1, IMPDH1, INTS1, IRAK1, JUN, KCTD12, KPNB1, KTN1, LARP4,
LMNB1, MAGED1, MAZ, MBD3, MDH2, MED24, MGAT5, MLEC, MRFAP1, MT-ATP6, MT-CO2, MT-CO3, MT-CYB, MT-ND1, MT-ND2, MT-ND3, MT-ND4, MT-ND5, MT-ND6, MTATP6P1, MXRA7, MYBBP1A, MYBL2, MYH9, MYO1D,
NAP1L1, NEFM, NHP2, NID1, NME1-NME2, NOC2L, NOMO3, NONO, NUCLEOLIN, P4HB, PABPC1, PARP1, PDIA6, PEBP1, PGAM4, PGM1, PHF20, PITPNA, PKM, PLS3, PODXL2, POLR2A, PPP2R1A, PRDX2, PROSER1,
PRPF8, PTGES3, PTMA, PTMS, PTPN11, PTPN14, PTPRF, PURA, PYCR1, PYGL, RAN, RAPGEF1, RBFOX2, RDH11, RHOB, RNASE12, RNF187, RPL18, RPL8, RPS15, RPS2, RPS2P46, RPS3, RRBP1, RSL1D1,
S100A9, SAFB, SCRN1, SERBP1, SET, SFPQ, SH3PXD2A, SIGMAR1, SLC1A5, SLC22A5, SLC25A5, SLC35A4, SLC7A5, SND1, SNRNP70, SOX4, SPTBN1, SRMS, SRSF5, SSB, STARD7, STAT3, SURF4, SZRD1, TACC1,
TAF15, TAGLN2, TBC1D16, TCAF1, TCOF1, TM9SF3, TMBIM6, TOP1, TRIM28, TSC22D3, TSPAN3, TSPYL1, TUBB2A, TUBG1, TXLNA, UBA1, UHMK1, VCL, VCP, VDAC1, VIM, WDR1, WLS, YBX3, YWHAB,
YWHAG, YWHAH, YWHAQ, YWHAZ, ZNF703

Down-regulated or lower (370):
ABHD2, ACIN1, ADH5, ADIPOR1, AFDN, AMD1, AMOT, ANAPC5, ANKRD52, APEX1, APPL1, ARF1, ARHGEF12, ARIH1, ASCC3, ASH1L, ASPM, ATAD3B, ATIC, ATM, ATP5F1A, ATP5F1B, ATP5PD, ATXN2L, BAZ1A,
BCLAF1, BEX3, BIRC6, BLOC1S5-TXNDC5, BLOC1S6, BRCA1, BRD8, CALM2, CAPRIN1, CAPZB, CBS, CBX1, CCNA2, CCNB1, CCNL2, CCT2, CCT3, CCT7, CCT8, CD164, CD46, CDC123, CDC6, CDC7, CDK12,
CDK4, CENPF, CEP170, CHD3, CKAP2, CLDND1, CNOT1, COX7C, CSE1L, CSNK1D, CTNNB1, CUL4B, DCAF1, DDX17, DDX21, DDX39B, DDX3X, DDX5, DEK, DEPDC1, DHX15, DHX9, DNAJA1, DNAJC8, DST,
DYNC2H1, E2F3, EEF1A1, EEF1B2, EIF3CL, EIF3E, EIF3H, EIF3L, EIF4A1, EIF4B, EIF4H, ENO1, EPRS1, ERH, EXOC7, EXOSC10, FAM8A1, FANCI, FDPS, FKBP10, FOXC1, FSTL1, FTL, G3BP1, GAPDH,
GART, GCSH, GHITM, GIGYF1, GNL3, GOLIM4, GTF2IP1, GTF2IP20, GTF2IP4, H1-0, H2AZ1, H3-3A, HBS1L, HDAC1, HDGF, HDLBP, HEATR1, HERC2P2, HEY1, HLTF, HMGB2, HNRNPC, HNRNPDL, HNRNPH1, HNRNPK,
HOMER2, HOXD13, HSP90AA1, HSPA8, HSPA9, HUWE1, IARS1, IGF2R, ILF2, IMPDH2, INPPL1, INSIG1, IP6K1, IPO5, IRS4, ITGB1, KAT6B, KIF11, KMT2D, KNTC1, LBR, LDHA, LDHB, LIN28B, LRATD2,
LRPPRC, LUC7L3, MARCKSL1, MAT2A, MCM4, MCM6, MDH1, MDN1, MKI67, MOB1A, MOCS2, MORF4L2, MT-CO1, MTA2, MTHFD2, MTRNR2L1, MTRNR2L12, MTRNR2L8, MTSS2, MYSM1, NACA, NAP1L4, NAT8, NCAPD2, NCAPD3,
NCOR1, NDUFA1, NOMO2, NOP56, NPM1, NSD1, NUCKS1, NUDT5, NUP133, NUP153, NUP160, NUP188, NUP205, NUP50, NUP85, NUP98, OAT, PA2G4, PAIP1, PCNT, PCNX1, PCSK5, PDCD5, PDS5A, PFDN5,
PFKM, PGK1, PHIP, PIK3C2A, PIKFYVE, PILRB, PIP5K1A, POLE, POLR2B, POLR2J3, PPIA, PPP1R8, PRDX1, PRDX3, PRKDC, PRMT5, PRPF40A, PRRC2C, PSIP1, PSMA4, PSMB2, PSMB4, PTPN13, PTPN18, RABGGTB,
RAD50, RANBP2, RAP1B, RBBP4, RBBP7, RBM39, RBM4, RBM5, RBM6, RCC1, RMRP, RNASE1, RPL10A, RPL11, RPL15, RPL17, RPL19, RPL22, RPL23, RPL23A, RPL26, RPL27, RPL27A, RPL29, RPL30,
RPL31, RPL32, RPL34, RPL35A, RPL36, RPL36AL, RPL37, RPL37A, RPL38, RPL39, RPL4, RPL41, RPL5, RPL6, RPL7, RPL7A, RPL9, RPLP0, RPN1, RPRD1A, RPS10, RPS11, RPS14, RPS15A, RPS17,
RPS18, RPS23, RPS24, RPS25, RPS27, RPS27A, RPS3A, RPS4X, RPS5, RPS6, RPS7, RPS8, RPSA, RSL24D1, SARS2, SEPTIN11, SF3B1, SFT2D1, SKP2, SLIT2, SMC3, SMC4, SMC5, SMG1, SMN1,
SNRNP200, SNRPD3, SNX4, SNX5, SOD1, SON, SORT1, SPAG9, SPEN, SQLE, SREK1, SRP9, SRRM2, SRSF10, SRSF11, SRSF3, SRSF6, SRSF7, STAG2, STIP1, STK26, STX6, SUGP2, SUMO2, SUPT16H,
SUZ12, SYNCRIP, TASOR2, TBC1D8B, TBCA, THRAP3, TMA7, TNPO2, TOMM20, TOMM6, TOP2A, TOP2B, TP53BP1, TPD52L2, TPI1, TPR, TPT1, TXNDC5, TXNRD1, U2AF2, U2SURP, UBB, UBC, UBE2D3, UBQLN1,
UBR3, UBR4, UQCRH, USP34, USP9X, UTRN, VCAN, WASH5P, WDR90, XPO1, XPOT, XRCC5, XRCC6, YARS1, YBX1, YWHAE, YY1, ZC3H7B, ZNF148, ZNF207

Gene set: SUZ12 KD HEK293 HUMAN GSE50177 RNASEQ
Study: GSE50177
